Set: Timapiprant
Species: Homo sapiens
Database: Harmonizome dataset DeepCoverMOA Drug Mechanisms of Action
Link: https://pubchem.ncbi.nlm.nih.gov/compound/11462174
Set type: drug perturbation
Association: gene-small molecule associations by differential expression of gene following small molecule perturbation
Measurement: protein expression by mass spectrometry

High expression (100):
- CYP1A1 (cytochrome P450 family 1 subfamily A member 1)
- DIPK1B (divergent protein kinase domain 1B)
- PIP (prolactin induced protein)
- RWDD3 (RWD domain containing 3)
- SPTBN5 (spectrin beta, non-erythrocytic 5)
- SLC16A6 (solute carrier family 16 member 6)
- HAS3 (hyaluronan synthase 3)
- ADGRF1 (adhesion G protein-coupled receptor F1)
- EPHA4 (EPH receptor A4)
- WSB1 (WD repeat and SOCS box containing 1)
- ATXN2 (ataxin 2)
- PPCDC (phosphopantothenoylcysteine decarboxylase)
- TENT5A (terminal nucleotidyltransferase 5A)
- CCNQ (cyclin Q)
- C6orf62 (chromosome 6 open reading frame 62)
- GCH1 (GTP cyclohydrolase 1)
- ALDH1A3 (aldehyde dehydrogenase 1 family member A3)
- MPHOSPH9 (M-phase phosphoprotein 9)
- CAPN6 (calpain 6)
- FRS2 (fibroblast growth factor receptor substrate 2)
- FGFBP1 (fibroblast growth factor binding protein 1)
- PTMA (prothymosin alpha)
- DERPC (DERPC proline and glycine rich nuclear protein)
- ZNF503 (zinc finger protein 503)
- CSTPP1 (centriolar satellite-associated tubulin polyglutamylase complex regulator 1)
- MT2A (metallothionein 2A)
- BAG4 (BAG cochaperone 4)
- ABRACL (ABRA C-terminal like)
- CLASP2 (cytoplasmic linker associated protein 2)
- ANKRD10 (ankyrin repeat domain 10)
- PRAG1 (PEAK1 related, kinase-activating pseudokinase 1)
- SLC6A17 (solute carrier family 6 member 17)
- MSX2 (msh homeobox 2)
- HIPK2 (homeodomain interacting protein kinase 2)
- UBE2G2 (ubiquitin conjugating enzyme E2 G2)
- CYBRD1 (cytochrome b reductase 1)
- YAP1 (Yes1 associated transcriptional regulator)
- XTBD1 (XRN2 binding domain containing 1)
- ZNF319 (zinc finger protein 319)
- ROR1 (ROR family WNT receptor 1)
- TRAF3IP2 (TRAF3 interacting protein 2)
- ERH (ERH mRNA splicing and mitosis factor)
- RABEP2 (rabaptin, RAB GTPase binding effector protein 2)
- SPC24 (SPC24 component of NDC80 kinetochore complex)
- OTUB2 (OTU deubiquitinase, ubiquitin aldehyde binding 2)
- P2RX4 (purinergic receptor P2X 4)
- LMO7 (LIM domain 7)
- FSD1L (fibronectin type III and SPRY domain containing 1 like)
- HPCAL1 (hippocalcin like 1)
- CLTA (clathrin light chain A)
- LIPH (lipase H)
- HINT1 (histidine triad nucleotide binding protein 1)
- VGF (VGF nerve growth factor inducible)
- LGALS3 (galectin 3)
- EIF4EBP2 (eukaryotic translation initiation factor 4E binding protein 2)
- SEMA7A (semaphorin 7A (JohnMiltonHagen blood group))
- DMD (dystrophin)
- GNAZ (G protein subunit alpha z)
- STC2 (stanniocalcin 2)
- PLAAT3 (phospholipase A and acyltransferase 3)
- N4BP3 (NEDD4 binding protein 3)
- SMAD3 (SMAD family member 3)
- ABCB4 (ATP binding cassette subfamily B member 4)
- PDE9A (phosphodiesterase 9A)
- PLEKHG5 (pleckstrin homology and RhoGEF domain containing G5)
- HLA-F (major histocompatibility complex, class I, F)
- SGSH (N-sulfoglucosamine sulfohydrolase)
- RNF8 (ring finger protein 8)
- LTAP1 (lipid transport auxiliary protein 1)
- NENF (neudesin neurotrophic factor)
- COPRS (coordinator of PRMT5 and differentiation stimulator)
- KRT222 (keratin 222)
- HSPA8 (heat shock protein family A (Hsp70) member 8)
- SCRN3 (secernin 3)
- GDA (guanine deaminase)
- NDUFV2 (NADH:ubiquinone oxidoreductase core subunit V2)
- RALGAPA2 (Ral GTPase activating protein catalytic subunit alpha 2)
- MYNN (myoneurin)
- SEMA4B (semaphorin 4B)
- HYPK (huntingtin interacting protein K)
- NALCN (sodium leak channel, non-selective)
- CDC26 (cell division cycle 26)
- ELF4 (E74 like ETS transcription factor 4)
- ZNF362 (zinc finger protein 362)
- CPTP (ceramide-1-phosphate transfer protein)
- ZBED8 (zinc finger BED-type containing 8)
- PSMB10 (proteasome 20S subunit beta 10)
- APOL2 (apolipoprotein L2)
- STK40 (serine/threonine kinase 40)
- KHK (ketohexokinase)
- TMTC2 (transmembrane O-mannosyltransferase targeting cadherins 2)
- HDIP1 (HDAC and MIER1 interacting protein 1)
- SIVA1 (SIVA1 apoptosis inducing factor)
- NUCB1 (nucleobindin 1)
- GDF15 (growth differentiation factor 15)
- ABTB3 (ankyrin repeat and BTB domain containing 3)
- MKRN1 (makorin ring finger protein 1)
- MCOLN3 (mucolipin TRP cation channel 3)
- BCORL1 (BCL6 corepressor like 1)
- MYL6 (myosin light chain 6)

Low expression (100):
DNAH5, AHR, FN1, CEBPA, ANKRD13B, TDRD9, ALPK1, DISP2, NTSR1, FAM241B, ARHGEF4, KMT2B, ZNF76, ATG4D, BAK1, B4GALT4, FBXO34, KLK10, BPTF, DEPDC5, CLTCL1, MARCHF7, C1orf226, MEX3A, TMEM129,
CEBPB, FOXP1, ZDHHC12, TRIML2, ZNF14, MZT2B, GALNT13, PRRX2, CMC4, HYAL2, TEC, ELOVL6, NOL3, KIAA1958, RNF115, DNASE1L1, APBB1, RAD51D, SASH1, TM7SF2, STARD13, FBXL2, PLEKHB1, SMPD1, LIN37,
TEN1, BLOC1S6, SEZ6L2, ASB1, UBXN2A, ALYREF, SP140, CAPN15, TTLL4, IGFN1, SPPL3, LMBRD1, NRP1, SLC49A4, PIGL, SFT2D3, ZNF317, LRRC58, ATG2B, DNAH2, KIF27, SEC61B, MTUS2, ARSD, DYNLT2B,
S100A10, HRH1, SPTBN4, METTL6, IFT70B, SLC27A3, RASSF3, HOXB9, ABCC3, PLEKHA3, MT-ND4, DBNL, SLC35C1, DCUN1D4, TUBAL3, FAAH2, APBA3, TMEM231, BBS2, FER1L5, MEST, ELAPOR2, MAGEA6, OGFOD3, DAD1
